# BCL2L11

Organism: Homo sapiens
Source: Harmonizome dataset CM4AI KOLF21J CRISPRi Gene Perturbation Atlas
Set type: gene perturbation
Association: gene-gene perturbation associations by differential expression of gene A following perturbation of gene B
Measurement: gene expression by RNA-seq

BCL2-like 11 (apoptosis facilitator). The protein encoded by this gene belongs to the BCL-2 protein family. BCL-2 family members form hetero- or homodimers and act as anti- or pro-apoptotic regulators that are involved in a wide variety of cellular activities. The protein encoded by this gene contains a Bcl-2 homology domain 3 (BH3). It has been shown to interact with other members of the BCL-2 protein family and to act as an apoptotic activator. The expression of this gene can be induced by nerve growth factor (NGF), as well as by the forkhead transcription factor FKHR-L1, which suggests a role of this gene in neuronal and lymphocyte apoptosis. Transgenic studies of the mouse counterpart suggested that this gene functions as an essential initiator of apoptosis in thymocyte-negative selection. Several alternatively spliced transcript variants of this gene have been identified. [provided by RefSeq, Jun 2013] (NCBI Entrez Gene Database, 10018)

Increased expression (260):
PRICKLE4, PROP1, CHRNA10, PDE6A, LRRIQ4, ERMN, DLL4, C8orf74, PPEF2, ITGBL1, SAMD5, RAPSN, KCNA6, C18orf63, NOD2, FIBIN, SLC16A11, GH2, GBP3, TENT5C, CLEC6A, ITGAL, PCDHAC1, AOC1, CLCA1,
PCDHAC2, DNAI7, MNX1, ASB17, FABP4, MYOZ2, GALNT5, DIRAS3, C6orf58, IL5RA, GSX1, ADTRP, OR2AG1, C1GALT1C1L, TMEM215, PAX7, SLC16A8, SLC23A3, CACNG3, TNFRSF9, FCGR3A, SPAG8, TTLL6, DOK2, PRR29,
MAS1, CHRNB4, ZAP70, ATOH8, B3GNT8, NRGN, LCN12, MS4A15, OR6B1, PITX2, C3orf22, PCDHGA12, BOLA2B, TBC1D3I, STMN4, ADRB3, ADRB1, MYL10, TSPAN8, LY6K, GATA1, SPATA31H1, CSAG2, LRRN4CL, YIPF7,
PLG, EXOC1L, LHFPL7, ARMH2, H2BW2, DEFB131B, MPIG6B, GPRASP3, TMEM275, H1-6, MT3, DLK1, LRRC72, SAMD15, WNT11, TNFRSF14, NXPE1, CLDN9, PCDHA3, AGTR1, VCX2, DNAJC5B, SLC6A4, FAM167A, DSG1,
MAG, MPPED1, VCX3A, SAA1, CLEC17A, PGLYRP2, CCR7, C1QTNF9, OVOL3, IL6, MAL, UGT1A1, BANF2, ANKRD61, MUC16, MAPK8, ISLR, HOPX, C8orf89, KIAA1210, CATIP, C20orf144, FGR, ANKRD55, C2CD4D,
KLK2, F11, TAS2R50, GOLGA6D, F2RL3, SPINK9, C16orf78, SSR2, PSKH2, POU2AF1, C22orf42, SIGLEC15, NT5C1A, SERPINB3, KCNA1, MEIS1, IL26, LAMB4, PPP1R27, CLEC18A, EVI2A, OR52N1, ITGAD, POU4F1, CAPSL,
SOSTDC1, IBSP, UBXN10, HAND2, BCL2L15, PSG9, RGS4, PDHA1, HMGB4, GSC2, CHST5, SDSL, PRSS56, HSF4, OR3A3, ESAM, OR9Q1, APOD, VAX2, FNDC1, FNDC9, OR13A1, NUTM2B, HEPN1, SLX1A,
TMEM156, RNF222, ANXA8, FITM1, ROM1, SLITRK2, WDFY4, AKR1B15, SYNE3, PATE2, EBLN1, LRTM2, CXCR6, LMO1, MS4A6E, FAM181B, DUSP9, FBP1, WASL, NCK2, TMEM169, C5orf22, FXR2, UBQLN4, REC8,
NRAS, HAUS6, ZNF800, ERG28, SH2D4A, UQCC2, NEMP2, UBE2E1, VAV2, MYO7A, IFIT1B, NR4A2, TSNAXIP1, FLI1, TBC1D28, MED22, SMIM26, ADH1A, EBPL, KRT222, GFRA1, C18orf54, NDUFB7, C2orf15, PPP1CC,
SHISA8, AMN1, CFLAR, SYT14, F2R, L1TD1, PSMD11, INKA1, TIMM17A, TRAF6, PPP1R37, C17orf75, ERVMER34-1, HMGB2, TENM1, DHX30, SLC48A1, USP49, IZUMO2, CLU, GTF2H2C, TSPAN17, DECR1, HNRNPA1, USP1,
NKAIN2, RSU1, CCL2, RWDD4, HIGD2A, TYW1, CDKL3, SLX4, LRRC37A3, ZNF202

Decreased expression (122):
COL20A1, CPED1, LRRC32, OR4D1, IGSF6, S1PR1, ARMC5, C17orf113, SYBU, TMEM176A, ZC3H11A, RAX, INTS2, NPY5R, SNX8, DCP1A, SLC37A2, GALR3, RPH3A, UPK3B, LAPTM5, SF3B3, OR52P1, TGIF1, MCHR1,
MLN, PAPOLG, PROC, GPR83, LRRC73, IRF2-DT, CNTFR, RDX, TLE6, CAPN11, PVRIG, FXYD3, KIF19, FCN3, MMP3, CTSF, ISL1, NAP1L5, IFITM10, KCNA7, BHLHA15, KCNK13, MAGEB17, PPP1R16B, KEL,
PIM2, C6orf132, REPS1, NSFL1C, TMT1B, SCRIB, CALR3, VAV1, MMP28, SOX7, PPM1D, CASC3, SH2D2A, BIVM, CMPK1, TNFRSF11B, SPOCD1, KCNH5, H2AC13, RABL6, PLXNA1, ARAF, FKBP3, HLA-F, FRS2,
ARHGAP9, NRIP2, FSIP2, FDXACB1, CAVIN1, LYPLAL1, SGF29, UACA, ADAR, AAK1, GAL3ST1, NDUFB1, NMT1, GAB3, CD248, MSL1, PPP1R3E, LRP1B, SRSF6, PTDSS1, HES1, PP2D1, TMED10, MYH3, KCND3,
C5orf63, ZNF25, PLCB3, ZNF250, BTBD17, SYT17, LMBR1L, SYNPR, DNALI1, NIP7, PROSER2, MCAM, RFTN1, DSEL, PPP1R1A, TPM3, EIF4G1, UHMK1, ANKMY2, MTHFR, SLC41A2, FKBP9
